Gene list: Sm Eggs Virtual Memory GSE110971 1
Species: Mus musculus
Database: Enrichr library RNAseq Automatic GEO Signatures Mouse
Study: GSE110971
Set type: genes differentially expressed between conditions of a GEO RNA-seq study

Up-regulated or higher (250):
1700028J19Rik, 2310011J03Rik, 2310022A10Rik, 2900026A02Rik, Abcc1, AC125149.3, Acsbg1, Actn1, Adnp2, Ahdc1, Alg1, Amigo2, Anks1, Anxa2, Anxa5, Ap5b1, Aplp2, App, Ar, Arid5b, Arl2, Arl8a, Armcx4, Atn1, Bcl9,
Bcl9l, Bpnt1, Btf3-ps1, Bysl, Cad, Capg, Cask, Castor2, Cbx2, Cc2d1a, Cd55, Cd9, Cd99l2, Cdc25b, Cdc42ep4, Cdk5rap2, Cemip2, Cep170b, Cnot12, Cnpy4, Crebrf, Creld1, Crip1, Ctc1, Ctnna1,
Cxcr6, Cyp51, Cyth4, Dag1, Dctn1, Dhcr24, Dnaaf9, Dnajc6, Dnmt1, Dpp9, Ehd1, Eif2b4, Emp3, Eng, Esyt1, F2rl1, Fads1, Fam117b, Fhl3, Ficd, Flii, Flnb, Flywch1, Foxk1, Fut7,
Fxyd5, Gabarapl1, Gemin4, Gm10335, Gm11346, Gm12918, Gm13835, Gm15039, Gm16415, Gm18666, Gm20431, GM20671, Gm43442, Gm7816, Gm7889, Gm8520, Gm8810, Gm8840, Gm9493, Gna15, Gpr15, Gpr68, Grip2, Gstp2, Hars1,
Hmgcr, Hmgcs1, Hsd17b7, Id2, Idi1, Iffo2, Igf1r, Igfbp4, Il18r1, Il6ra, Inf2, Ipo4, Itga4, Itgae, Itgax, Itgb7, Khsrp, Klhdc4, Kpna2, L1cam, Lcmt2, Ldlr, Lemd3, Lgals1, Llgl1,
Lmf2, Lrig3, Lrrc75b, Ly6c1, Ly6c2, Lysmd2, Lysmd4, Magee1, Map10, Map3k10, Micu1, Mid1ip1, Mpnd, Mrps18b, Mvd, Myh9, Myo1f, N4bp3, Nacc2, Ncf1, Ndrg2, Nelfe, Nfe2l1, Nicn1, Nme4,
Myc, Nol6, Nr1h4, Nr2f6, Nucb1, Orai1, Pars2, Pde4dip, Pdia4, Pelp1, Phax, Phgdh, Pim1, Plbd2, Plce1, Plekha6, Plin3, Pmm1, Pola1, Ppic, Ppp2r5d, Prdm10, Prpf31, Psd4, Ptpn6,
Rab11fip4, Rab3d, Ralbp1, Rarg, Rbms2, Rcn3, Reck, Rgs2, Rpl15-ps2, Rpl17-ps8, Rps8-ps1, S100a10, S100a11, S100a6, S1pr1, Sac3d1, Samhd1, Scamp4, Sema4b, Sema4f, Sgsh, Sh3tc1, Ski, Slc27a4, Slc38a12,
Slc38a7, Slpi, Smpdl3a, Smyd4, Snai3, Sntb1, Spart, Spn, Spout1, Sqle, Sqor, Srebf2, Ssbp3, Stk40, Strip1, Tagap, Tagln2, Tango6, Tax1bp3, Tbc1d16, Tbc1d30, Tbc1d8, Tdp1, Tent5a, Tjp2,
Tln2, Tmem109, Tmem120a, Tmem97, Tor4a, Tpbgl, Traf2, Trib2, Trp53rkb, Tulp3, Urod, Usp28, Vat1, Vegfb, Vim, Vps8, Wdr6, Wdr73, Wiz, Wnt5b, Zbtb22, Zdhhc9, Zfp202, Zfp64, Zxda

Down-regulated or lower (250):
1700025G04Rik, 2410004B18Rik, 3110009E18Rik, 4921524J17Rik, Abca1, Abcb1a, AC182748.3, Adap1, Adss1, Aldh1l1, Aldh1l2, Alpk2, Angptl2, Ankrd55, Ap3m1, Apc2, Aqp9, Arl4a, Arpc5l, Arsb, Art2a, Art2b, Atf4, BC035044, Bfar,
Bspry, Bst1, Btf3l4, Btg3, Btla, C1galt1c1, Cacnb1, Camk2d, Ccdc117, Ccr2, Ccr5, Ccz1, Cd22, Cdc14a, Cdkn2aip, Chpt1, Cipc, Cish, Cited2, Cks2, Cmya5, Cnot4, Cobll1, Coro2a, Ctla2a,
Ctla2b, Ctrl, Ctso, Cxcr4, Cym, D030056L22Rik, Ddit4, Ddr2, Ddx60, Dlg4, Dnajb1, Drc10, Dtx4, Dusp10, E2f3, Eed, Eif2ak2, Entpd1, Eomes, Errfi1, Evi2, Fbxo33, Fgr, Fos, Frat2,
Frmd4b, Ganc, Gdf11, Gfi1, Gk5, GM10478, Gm14401, Gm15542, Gm20518, GM21967, GM26602, Gm3636, Gm5134, Gng7, Gnptab, Gpat3, Gpr155, Gpr174, Gpsm2, Gzma, Gzmm, Hapstr1, Herc3, Hspa1b, Ifi206,
Ifi44, Ifit1, Ifit3, Il10ra, IL1F9, Il2rb, Isoc2b, Itm2a, Jam3, Jun, Kansl1l, Kcnab3, Kcnc1, Kcnk5, Kdsr, Kif18a, Klhl11, Lars2, Lax1, Lclat1, Lilrb4a, Lilrb4b, Lmo4, Luzp1, Lyset,
Lyst, Map2, Map3k8, Mbnl2, Mcam, Mef2a, Memo1, Mfsd11, Mix23, Mterf2, Mx1, Mx2, Myb, Myh10, N4bp1, Ncoa7, Ndc80, Nectin3, Oasl1, Ociad2, Osbpl6, P2rx7, P2ry10, Pagr1a, Pde11a,
Phf11a, Phf11c, Phf7, Phkb, Pias2, Pigp, Pik3ap1, Pld4, Plek, Polr3g, Ppp3cc, Prelid2, Pros1, Prrt1, Psenen-ps, Psmb11, Pus3, Pyroxd1, Qtgal, Rapgefl1, Rgs1, Ric8b, Sag, Rpl19-ps1, Rpl19-ps11,
Rpl31-ps16, Rps15a-ps3, Rps15a-ps6, Rsad2, Rttn, Rundc3b, Runx2, Samd3, Sat1, Selp, Senp1, Serpina4-ps1, Serpina5, Serpinb6b, Sh2d1a, Sh3bp2, Sh3pxd2b, Shpk, Siah2, Slamf6, Slc16a2, Slc18a2, Slc25a53, Slc35g1, Slc37a2,
Slc37a3, Slc38a2, Slc39a6, Slc43a1, Rft1, Slfn5, Socs3, Spats2, Stambp-ps1, Stx3, Sytl3, Tapt1, Tbc1d12, Tbc1d2b, Thoc2, Tigit, Tlr7, Tm6sf1, Tmlhe, Tnfrsf13b, Tnfrsf26, Tnfsf8, Tob1, Topors, Trim34a,
Tsc22d3, Tspan32, Tspan9, Twf1, Txk, Txnip, Unc80, Usp18, Wsb1, Xcl1, Yes1, Zfp36l2, Zfp433, Zfp51, Zfp53, Zfp54, Zfp704, Zfp738, Zfp944, Zfp970, Zfp991, Zfp992, Zfta, Zmat1, Zpbp2
